Organism: Homo sapiens
Source: Enrichr library LINCS L1000 Chem Pert
Set type: genes differentially expressed after treatment with a drug or compound
Resource: https://clue.io/

Up-regulated or higher (97):
AASS, ABHD2, AICDA, AIRIM, ALDH1L1, ANKRD2, ANO10, AP2S1, APOE, ARMC6, ATG9A, ATP5MJ, BCL2L13, BNIP3L, BTD, CACNA1D, CALD1, CASP1, CASP10, CAV2, CCHCR1, CCKBR, CCNA2, CD44, CDC14B,
CLDND1, CLEC10A, CLIP1, CNOT1, CNPPD1, COCH, COPZ2, CREB3L1, CTSL, DAP, DDX31, DDX49, DNAAF2, DNAJB2, DPT, DSTNP2, DTNA, DYNC1LI1, ECEL1, EHD1, EIF5A2, ENPP1, FN1, GABRA6, GHR,
GPR107, GTF2E2, HAVCR1, HEXB, IL16, ITCH, ITGB3, KRT5, LRPAP1, MEIS3P1, NBR1, NOP14-AS1, NOS3, NOX4, NPEPL1, NR2F6, NRXN2, PGRMC1, PHKB, PKP3, PLPBP, PMPCA, PNLIPRP2, PTPRC, PWP1,
RARB, REEP4, REG1CP, RPA1, RREB1, SEC23A, SOX11, SPACA9, ST3GAL6, TAPBPL, TBC1D1, TCF3, TG, TMEM97, TNIP1, TRIB1, UBE2C, UBQLN2, WNT7A, WSB2, ZWILCH, ZWINT

Down-regulated or lower (106):
- AAK1 (AP2 associated kinase 1)
- AARSD1 (alanyl-tRNA synthetase domain containing 1)
- ABCC8 (ATP binding cassette subfamily C member 8)
- ACO2 (aconitase 2)
- ACTB (actin beta)
- ADAM28 (ADAM metallopeptidase domain 28)
- ADAMTS2 (ADAM metallopeptidase with thrombospondin type 1 motif 2)
- ADO (2-aminoethanethiol dioxygenase)
- AKR1C1 (aldo-keto reductase family 1 member C1)
- ALDH6A1 (aldehyde dehydrogenase 6 family member A1)
- ALDH7A1 (aldehyde dehydrogenase 7 family member A1)
- ALG12 (ALG12 alpha-1,6-mannosyltransferase)
- AMACR (alpha-methylacyl-CoA racemase)
- AMPD1 (adenosine monophosphate deaminase 1)
- AMPD2 (adenosine monophosphate deaminase 2)
- AMT (aminomethyltransferase)
- AMZ2 (archaelysin family metallopeptidase 2)
- ANK3 (ankyrin 3)
- APOC4 (apolipoprotein C4)
- ARG2 (arginase 2)
- ARHGAP1 (Rho GTPase activating protein 1)
- ARPP19 (cAMP regulated phosphoprotein 19)
- ASAP3 (ArfGAP with SH3 domain, ankyrin repeat and PH domain 3)
- ASGR2 (asialoglycoprotein receptor 2)
- AURKA (aurora kinase A)
- BHLHE40 (basic helix-loop-helix family member e40)
- BRCA2 (BRCA2 DNA repair associated)
- CACNA1C (calcium voltage-gated channel subunit alpha1 C)
- CAMK2B (calcium/calmodulin dependent protein kinase II beta)
- CAPNS1 (calpain small subunit 1)
- CAPRIN1 (cell cycle associated protein 1)
- CCDC92 (coiled-coil domain containing 92)
- CDC40 (cell division cycle 40)
- CDK6 (cyclin dependent kinase 6)
- CENPE (centromere protein E)
- CHN2 (chimerin 2)
- CLU (clusterin)
- CNOT4 (CCR4-NOT transcription complex subunit 4)
- CNTNAP1 (contactin associated protein 1)
- COL10A1 (collagen type X alpha 1 chain)
- COL1A1 (collagen type I alpha 1 chain)
- COMMD4 (COMM domain containing 4)
- COMT (catechol-O-methyltransferase)
- CPNE1 (copine 1)
- CROCCP3 (CROCC pseudogene 3)
- CTSE (cathepsin E)
- CXCR1 (C-X-C motif chemokine receptor 1)
- CYB5R4 (cytochrome b5 reductase 4)
- CYLC2 (cylicin 2)
- CYLD (CYLD lysine 63 deubiquitinase)
- CYP17A1 (cytochrome P450 family 17 subfamily A member 1)
- CYP1A1 (cytochrome P450 family 1 subfamily A member 1)
- CYP3A43 (cytochrome P450 family 3 subfamily A member 43)
- DENR (density regulated re-initiation and release factor)
- DIAPH1 (diaphanous related formin 1)
- DNPH1 (2'-deoxynucleoside 5'-phosphate N-hydrolase 1)
- DRG1 (developmentally regulated GTP binding protein 1)
- EDN1 (endothelin 1)
- EEA1 (early endosome antigen 1)
- EFCAB11 (EF-hand calcium binding domain 11)
- EFNA4 (ephrin A4)
- EID1 (EP300 interacting inhibitor of differentiation 1)
- EIF4ENIF1 (eukaryotic translation initiation factor 4E nuclear import factor 1)
- ELAC2 (elaC ribonuclease Z 2)
- ELF4 (E74 like ETS transcription factor 4)
- EPAS1 (endothelial PAS domain protein 1)
- ETFB (electron transfer flavoprotein subunit beta)
- ETHE1 (ETHE1 persulfide dioxygenase)
- EVX1 (even-skipped homeobox 1)
- FBLN1 (fibulin 1)
- FBXO11 (F-box protein 11)
- FCER2 (Fc epsilon receptor II)
- FERMT2 (FERM domain containing kindlin 2)
- FOXD2 (forkhead box D2)
- FTSJ1 (FtsJ RNA 2'-O-methyltransferase 1)
- GABRR2 (gamma-aminobutyric acid type A receptor subunit rho2)
- GATA2 (GATA binding protein 2)
- GPR161 (G protein-coupled receptor 161)
- GRN (granulin precursor)
- H1-1 (H1.1 linker histone, cluster member)
- H2BC8 (H2B clustered histone 8)
- HSPB1 (heat shock protein family B (small) member 1)
- ILK (integrin linked kinase)
- ITIH4 (inter-alpha-trypsin inhibitor heavy chain 4)
- LINC01565 (long independently transcribed non-coding RNA 1565)
- MIF (macrophage migration inhibitory factor)
- MISP (mitotic spindle positioning)
- NPRL2 (NPR2 like, GATOR1 complex subunit)
- NRAS (NRAS proto-oncogene, GTPase)
- NUP133 (nucleoporin 133)
- NUP62 (nucleoporin 62)
- PLK1 (polo like kinase 1)
- PPARG (peroxisome proliferator activated receptor gamma)
- RUVBL1 (RuvB like AAA ATPase 1)
- SKIC2 (SKI2 subunit of superkiller complex)
- SLC5A6 (solute carrier family 5 member 6)
- TARBP1 (tRNA guanosine 2 -O-methyltransferase TARBP1)
- TENT4A (terminal nucleotidyltransferase 4A)
- TMCO1 (transmembrane and coiled-coil domains 1)
- TNPO2 (transportin 2)
- TRIM2 (tripartite motif containing 2)
- TSEN2 (tRNA splicing endonuclease subunit 2)
- ZNF787 (zinc finger protein 787)
- ZNF79 (zinc finger protein 79)
- ZNHIT3 (zinc finger HIT-type containing 3)
- ZNHIT6 (zinc finger HIT-type containing 6)

Set: CPC004 PC3 24H-mitomycin c-10.0
